# CPC017 MCF7 6H-syrosingopine-10.0

Organism: Homo sapiens
Source: Enrichr library LINCS L1000 Chem Pert
Set type: genes differentially expressed after treatment with a drug or compound
Resource: https://clue.io/

Up-regulated or higher (28):
ADH5, ALMS1, APOE, ARID1A, ATF4, CACYBP, CALCRL, CD164, CELSR3, CENPI, CRY2, DSG2, FGA, FRMPD1, GHR, HACD3, ITGA8, KIF3B, LHCGR, PKLR, RASA1, REEP4, STK10, SYNE2, TALDO1,
TANC2, TSC22D3, XK

Down-regulated or lower (34):
- FKBP4 (FKBP prolyl isomerase 4)
- CDC6 (cell division cycle 6)
- DMAC2L (distal membrane arm assembly component 2 like)
- ZNF79 (zinc finger protein 79)
- TAFAZZIN (tafazzin, phospholipid-lysophospholipid transacylase)
- CAPNS1 (calpain small subunit 1)
- H3C8 (H3 clustered histone 8)
- ST7 (suppression of tumorigenicity 7)
- B3GNT1
- GLS (glutaminase)
- ZMIZ1 (zinc finger MIZ-type containing 1)
- HMBS (hydroxymethylbilane synthase)
- PTPRJ (protein tyrosine phosphatase receptor type J)
- ASGR1 (asialoglycoprotein receptor 1)
- DDX3X (DEAD-box helicase 3 X-linked)
- DPF2 (double PHD fingers 2)
- MCTP1 (multiple C2 and transmembrane domain containing 1)
- LMX1B (LIM homeobox transcription factor 1 beta)
- ARID3B (AT-rich interaction domain 3B)
- CASP6 (caspase 6)
- HOXA10 (homeobox A10)
- ZNHIT3 (zinc finger HIT-type containing 3)
- KCNJ12 (potassium inwardly rectifying channel subfamily J member 12)
- CPOX (coproporphyrinogen oxidase)
- HNRNPDL (heterogeneous nuclear ribonucleoprotein D like)
- TACR2 (tachykinin receptor 2)
- IL16 (interleukin 16)
- NPR2 (natriuretic peptide receptor 2)
- NRAS (NRAS proto-oncogene, GTPase)
- ZNF787 (zinc finger protein 787)
- HFE (homeostatic iron regulator)
- SKIC2 (SKI2 subunit of superkiller complex)
- TRIB3 (tribbles pseudokinase 3)
- DNAJC24 (DnaJ heat shock protein family (Hsp40) member C24)
